BRD-K53423944_6-[4-(3-chlorophenyl)piperazin-1-yl]-3-cyclohexylpyrimidine-2,4(1H,3H)-dione_HEPG2_6.0_h_10.0_um
Homo sapiens, Harmonizome dataset LINCS L1000 CMAP Signatures of Differentially Expressed Genes for Small Molecules

Set type: small molecule perturbation
Association: gene-small molecule associations by differential expression of gene following small molecule perturbation
Measurement: gene expression by L1000 assay

Increased expression (109):
1060P11.3, ACKR3, ADGRL4, APBB2, AQP1, ARPP19, ATF3, BEX4, C1orf54, CA4, CALM1, CAMK2N1, CAV1, CCK, CCL8, CCN2, CD24, CD52, CD69, CD74, CD9, CD93, CDH1, CEBPD, CEP15,
CHI3L1, CKB, CLC, CLDN5, CLIC5, COL3A1, CPE, CPQ, CRIP2, CSF2RB, CXCL14, CYP4B1, DEFA4, ELOVL4, EMP1, EMP2, ETS2, FABP4, FASTKD5, FBXO11, FLT1, FSD1, G0S2, GGH, GJA1,
GPM6B, GPNMB, HPGD, ID4, IGF1, IGLL1, JUP, KLF10, KRT5, LAPTM4B, LCN2, LPAR6, LRRC17, LTB, MAFB, MME, MMP9, NCF4, NDRG1, NEFH, NELL2, OLFM1, PCLO, PDGFD, PECAM1,
PFN2, PLA2G2A, PLBD1, PLEKHF2, PLTP, PNPLA4, PRG2, QPCT, RGCC, RNASE1, S100A8, SDC2, SELE, SERPINF1, SFN, SGK1, SLIT2, SOX4, SPARCL1, SST, STS, SULF1, SYT1, TEK, TMSB15A,
TPSAB1, TPSB2, TUBA1A, TUSC3, UCHL1, UGCG, VAMP1, XIST, ZNF423

Decreased expression (108):
- SLC16A6 (solute carrier family 16 member 6)
- INPP5A (inositol polyphosphate-5-phosphatase A)
- PDLIM5 (PDZ and LIM domain 5)
- TBL1X (transducin beta like 1 X-linked)
- CDR2L (cerebellar degeneration related protein 2 like)
- TGM2 (transglutaminase 2)
- TASOR2 (transcription activation suppressor family member 2)
- PFKP (phosphofructokinase, platelet)
- KIF2C (kinesin family member 2C)
- TNFRSF10B (TNF receptor superfamily member 10b)
- ZNF451 (zinc finger protein 451)
- PLAC8 (placenta associated 8)
- KRT7 (keratin 7)
- COL9A3 (collagen type IX alpha 3 chain)
- DST (dystonin)
- PCM1 (pericentriolar material 1)
- TBP (TATA-box binding protein)
- ABCA1 (ATP binding cassette subfamily A member 1)
- MELK (maternal embryonic leucine zipper kinase)
- CYP1B1 (cytochrome P450 family 1 subfamily B member 1)
- JADE1 (jade family PHD finger 1)
- SUV39H1 (SUV39H1 histone lysine methyltransferase)
- WAC (WW domain containing adaptor with coiled-coil)
- RPS6KA1 (ribosomal protein S6 kinase A1)
- HOXC10 (homeobox C10)
- PIP4K2B (phosphatidylinositol-5-phosphate 4-kinase type 2 beta)
- MALT1 (MALT1 paracaspase)
- ATR (ATR checkpoint kinase)
- SPATS2L (spermatogenesis associated serine rich 2 like)
- ARHGAP5 (Rho GTPase activating protein 5)
- NOC3L (NOC3 like DNA replication regulator)
- CRTC3 (CREB regulated transcription coactivator 3)
- TIMM9 (translocase of inner mitochondrial membrane 9)
- SON (SON DNA and RNA binding protein)
- PTPN12 (protein tyrosine phosphatase non-receptor type 12)
- FKBP11 (FKBP prolyl isomerase 11)
- C2CD2 (C2 calcium dependent domain containing 2)
- FNDC3A (fibronectin type III domain containing 3A)
- PHF3 (PHD finger protein 3)
- MSLN (mesothelin)
- SHLD2 (shieldin complex subunit 2)
- LOC100272216
- ALDH2 (aldehyde dehydrogenase 2 family member)
- MGAT2 (alpha-1,6-mannosyl-glycoprotein 2-beta-N-acetylglucosaminyltransferase)
- MBNL2 (muscleblind like splicing regulator 2)
- ASXL2 (ASXL transcriptional regulator 2)
- LARP4 (La ribonucleoprotein 4)
- SEL1L3 (SEL1L family member 3)
- CSTF3 (cleavage stimulation factor subunit 3)
- AKAP11 (A-kinase anchoring protein 11)
- FNBP4 (formin binding protein 4)
- FNDC3B (fibronectin type III domain containing 3B)
- EDRF1 (erythroid differentiation regulatory factor 1)
- CRK (CRK proto-oncogene, adaptor protein)
- MACF1 (microtubule actin crosslinking factor 1)
- XBP1 (X-box binding protein 1)
- POLG2 (DNA polymerase gamma 2, accessory subunit)
- DKK1 (dickkopf Wnt signaling pathway inhibitor 1)
- PRKCA (protein kinase C alpha)
- SLC16A3 (solute carrier family 16 member 3)
- CENPE (centromere protein E)
- AFF1 (ALF transcription elongation factor 1)
- TLE1 (TLE family member 1, transcriptional corepressor)
- PDS5A (PDS5 cohesin associated factor A)
- GPATCH8 (G-patch domain containing 8)
- CTSE (cathepsin E)
- CD55 (CD55 molecule (Cromer blood group))
- RXYLT1 (ribitol xylosyltransferase 1)
- BASP1 (brain abundant membrane attached signal protein 1)
- USP34 (ubiquitin specific peptidase 34)
- MDN1 (midasin AAA ATPase 1)
- RRP1B (ribosomal RNA processing 1B)
- LYST (lysosomal trafficking regulator)
- MAP3K4 (mitogen-activated protein kinase kinase kinase 4)
- ANKRD17 (ankyrin repeat domain 17)
- CEMIP2 (cell migration inducing hyaluronidase 2)
- TESC (tescalcin)
- RUNX3 (RUNX family transcription factor 3)
- HOXC6 (homeobox C6)
- HEATR1 (HEAT repeat containing 1)
- GSAP (gamma-secretase activating protein)
- ZNF22 (zinc finger protein 22)
- CEBPA (CCAAT enhancer binding protein alpha)
- TCN1 (transcobalamin 1)
- CDK19 (cyclin dependent kinase 19)
- FAM216A (family with sequence similarity 216 member A)
- CCNF (cyclin F)
- SYNJ2 (synaptojanin 2)
- PMS1 (PMS1 homolog 1, mismatch repair system component)
- HOPX (HOP homeobox)
- TCERG1 (transcription elongation regulator 1)
- DHRS2 (dehydrogenase/reductase 2)
- ATXN1 (ataxin 1)
- TLCD3A (TLC domain containing 3A)
- CEP350 (centrosomal protein 350)
- DENND5A (DENN domain containing 5A)
- PURA (purine rich element binding protein A)
- MED13 (mediator complex subunit 13)
- KYNU (kynureninase)
- BAZ1A (bromodomain adjacent to zinc finger domain 1A)
- PACSIN3 (protein kinase C and casein kinase substrate in neurons 3)
- UBE3C (ubiquitin protein ligase E3C)
- ANKRD28 (ankyrin repeat domain 28)
- JMJD6 (jumonji domain containing 6, arginine demethylase and lysine hydroxylase)
- NUP62 (nucleoporin 62)
- CAPRIN2 (caprin family member 2)
- CEMIP (cell migration inducing hyaluronidase 1)
- SACS (sacsin molecular chaperone)
